pravastatin-lactone
Homo sapiens, Harmonizome dataset LINCS L1000 CMAP Chemical Perturbation Consensus Signatures

Set type: small molecule perturbation
Association: gene-small molecule associations by differential expression of gene following small molecule perturbation
Measurement: gene expression by L1000 assay

Increased expression (324):
DYNLT3, CEP57, NUDT9, TIMM22, P4HTM, MAMLD1, CST8, FSD1, TIAM1, SCARA3, FEV, HMGCS1, RPS4Y1, CCNB2, ZKSCAN3, LRRN3, RRAS2, UMOD, FGFR4, CADM3-AS1, PHYHIP, UBFD1, KCNJ1, AQP2, HEG1,
SLC22A7, PTPRN, KIF23, RAMP3, STAB2, CHAT, ATRN, TSHZ2, CETN2, SHCBP1, SLC9A5, ALDOB, CXCL12, NSD3, GABRR2, GPR6, HSD17B11, SP140, USP7, CARHSP1, RBM4, C14orf132, TGFBR2, TSPYL4, CYP4A11,
SLC27A2, TTC22, ARPP19, CACNA1D, C1orf105, C7, ADAMTS8, CALB1, SCGB1A1, WDR48, MS4A1, GVINP1, GATD3, FBLN5, SCN2B, LIMD1, FCN3, MTMR2, CHRNA3, KIR2DL1, ARSF, FYCO1, CACNA2D2, CYP51A1, PYY,
JAM2, ATP2B1, IKZF1, ATP12A, MNMIP1, ADAMTS13, PNPLA3, SP110, C2CD5, ERG28, WNT10B, HAO2, C11orf16, AGO2, HIRIP3, STARD8, CRNKL1, PCSK1N, FAM171A1, KDM3A, SERGEF, NPHS2, DRC9, AHI1, HERC3,
RAD51AP1, IL3RA, TMSB10, ZNF134, SNAP25, ACAA2, SLC14A2, IDS, DHTKD1, DHCR24, NDNF, PSMC3IP, SCNN1B, GAD2, EPS8L1, THTPA, IGFALS, PTH1R, LPAR3, TRIM46, CISH, EPAS1, GBA3, BDH2, PDE2A,
DCAF4, CAMKV, CHTOP, DDN, DPEP1, VGF, CYP17A1, VPS35, LZTS1, SLC22A6, KRT76, XPNPEP2, KIF15, LDB2, MSMO1, IL21R, ALDH6A1, INHBC, DDO, DBT, B9D2, CUBN, ASB1, SRCAP, CENPBD2P,
MED17, GSTZ1, QDPR, PIK3CD, KCNS3, FXYD6, YME1L1, RABGAP1, AFF1, UNC119B, PASK, PTPRO, FAM110D, ABAT, CD48, PRKAA1, KIF11, RHOBTB2, ITCH, CSNK2A1, GJC1, GDF2, ANXA13, KMO, GRIN2B,
SERPINA10, GGT5, SEC61A2, DPP6, CASP2, LPIN1, SLC12A3, FGF21, F11, PPP3R1, ZNF197, MLH1, HTR5A, DNASE1L3, PHLPP2, DENND6B, FDPS, DNAAF11, GCHFR, PAIP1, SPEF1, ZMYND10, PIERCE1, UPK1B, CCL21,
CLEC2D, EDA, ADAR, ESR2, SLIT2, TMEM53, AP1G1, TULP4, HYAL2, FBXL2, STRA6, CTF1, LY9, TNFRSF13B, RARB, NCS1, GCH1, GATA6, DYNC2I1, PPP1R7, GFOD2, PRLH, SV2C, ROBO4, OCA2,
DHX57, SH3BP1, SEC23B, PSMB6, RAB3B, CDC42EP3, MED31, CELSR2, CFDP1, OGDHL, BMAL1, CD5, TAF1D, ACKR1, CNR2, RNF167, CTRC, EMD, ENG, SPIB, TOX, AGAP2, CDH2, RABGGTB, GDF5,
MLF2, AIRE, CD40LG, OR1D2, PRAMEF11, ATP6V1H, HNRNPA3, SPAG16, JCAD, SLC12A5, CAMK2A, SLC12A1, CACNG3, SMC6, RDH8, TBC1D2B, SRSF5, OARD1, NECAB2, GAPVD1, CHRNA9, RAB11FIP1, SLC22A8, NCAPG, CLU,
SHMT1, ESRP2, NKAIN1, EIF3L, HYAL4, ARF6, AKAP5, UNC13A, PRPS2, LAMC3, DBH, SMCO4, KCNJ4, KHK, DDRGK1, KIF18A, MSL3, VIM, MEPE, CDKN1B, RPP14, CLPS, IK, BBOF1, THY1,
CES1, CYP4F2, ECE2, KNG1, CD4, TACC1, AGRP, ASH1L, BGN, SLA, C5orf22, TSPAN4, EIF3F, SH2D3C, TAF1, DNAI1, GLRA2, SYT2, PDE4C, SCUBE3, TSPAN31, RPL37, PGLYRP4, AFM

Decreased expression (342):
CCDC86, CYCS, NUSAP1, CHST11, PPARG, MMP28, HSD17B3, CKMT2, APBB2, LSM5, CDC20, CXCL5, DIRAS2, ATP1B3, NEB, CYP26B1, LAMB3, WASHC4, NAA11, SV2B, NDST4, GARNL3, EVI5, EN1, TRPV2,
PLEKHM1, TEX41, CCL27, CSAD, PPEF2, ESM1, NUDT13, TARBP1, PTGDR2, COTL1, EBF2, CD40, SLC25A21, POU4F2, KALRN, HEBP2, ABCA4, ZDHHC3, GYPE, RETREG1, B3GAT3, TMEM258, MMP27, GLRA3, SLC30A10,
MINAR1, ACOXL, KCNMB3, SPTBN5, ALDH1L1, FCGR1A, MFNG, SLC26A3, ITIH5, ARHGAP6, SPON2, PTP4A3, LRRC31, TNMD, PCDHGB6, CNGB1, AMOT, APIP, USH2A, MORC1, TBCA, NID2, LAMA4, ZNF407, KIF2A,
TIMM10, DDB1, ERAL1, FAM135A, ZNF674, LHCGR, GPR4, ZNF460, POU1F1, CNOT2, TTBK2, RFPL1S, ADRM1, PUS1, TPTE, AGBL3, NOP10, LRRC1, PPFIBP2, OLAH, ENPEP, TYMS, KLF8, TRIM58, ANGPTL4,
SOX5, DCHS1, ZNRD2, ADH5, NFE2, BHMT2, HPGDS, MAPK8IP3, UBA5, CDHR1, OR2B6, MRPS2, ANKRD36BP2, TEX12, PPP4R4, MSTN, CRYBA1, LIN7A, GDF15, TBC1D8B, ARHGEF28, WDR41, SSX1, FES, KNL1,
COLGALT2, ARL15, ANGPTL2, PDHX, RIPPLY3, LAD1, RFPL1, PRKG1, ATP1A2, CLCA3P, KLF3-AS1, KCND2, GFM1, HBD, NSUN5, STK3, HNRNPA3P1, CSN2, CYP39A1, ECM2, CSF2RA, SLC25A30, ASPA, ZFPM2, AVPR1A,
PIEZO1, ADAM2, ACAD8, S100B, NDUFB4, NUP43, RCBTB2, E2F2, NSUN6, SMAD5-AS1, H2AX, RALBP1, ADRA1B, PRC1, ZNF280D, SLC25A31, CYB5R2, CCDC68, CLCA4, MCF2L2, FGF18, RUBCNL, CLTB, PF4V1, CPPED1,
TMC7, TMOD2, FSCN1, EIF3B, U2SURP, MTF2, GATB, TAOK3, GNRHR, PPIF, KRT1, ESRRA, TAF7L, MEOX2, OR1A2, TRPM4, NT5M, DYM, HSDL2, ZNF780B, SHOX, PMP2, PROCR, COX7C, CALCB,
REPS2, RARS2, GNAQ, RAB40AL, ANKRD53, GJB3, DENR, PRCC, FUT9, ACKR3, IFNW1, ANKRD34C, RPN2, NTRK1, MATN3, SPIN2A, PLEKHS1, MCOLN3, BRMS1, ASMTL-AS1, DPY19L1P1, SOS1, SERF2, DESI1, LAMB4,
MYO16, ANPEP, COX17, PTTG2, DCUN1D2, FSCN2, IL13RA2, RNF186, UPK3A, CHKA, AKAP12, HSPA8, ZNF492, MAGEB3, ZNF157, ANGPT2, PAX4, SRM, NDUFS4, MAF, CCPG1, CDA, TRPC6, CA2, TSHB,
SLC27A6, NSUN5P1, PDE6A, MRPL16, SIX1, VENTXP1, ZBTB3, SERPINB5, HIGD2A, ADARB2, UNKL, PEX5L, GRIK1, MFAP5, BTF3, FRK, ZBTB33, DLG2, GABRE, TSR3, ATP8A2, HSF4, PAGE4, DIMT1, RCBTB1,
WBP4, PTH, MYO7B, PPP2R3B, MBNL3, FSHB, CEP43, CD207, NPTN, SERPINF1, COX6B1, FNDC11, RRH, SLC2A5, ST3GAL6, MAGIX, TBXT, MAP3K7CL, ATP5MG, EPB41L5, SPO11, MSX2, PRPF19, GFRA1, TMX2,
OSGIN2, FAM169A, ACSS3, VPS37C, LRFN4, LIPC, FOXN2, IL37, GP6, MTRF1, RTF1, ANKRD6, AVL9, FGL2, COX6C, SYCE1L, YBX3, DUT, BTBD7, CPSF7, NDUFV1, NUDT4, TRMT44, MYH15, HSPA4L,
PCYT1A, MTR, AGGF1, SCN11A, CKS2, RNF128, CORO1B, FBXL4, TAS2R10, ADORA2B, RHBG, CEP164, VAMP5, ATP4B, GDF11, RAPSN, LIMA1
